# CPC007 A549 6H-BRD-K83194053-10.0

Organism: Homo sapiens
Source: Enrichr library LINCS L1000 Chem Pert
Set type: genes differentially expressed after treatment with a drug or compound
Resource: https://clue.io/

Up-regulated or higher (83):
- ZNF821 (zinc finger protein 821)
- NPHP4 (nephrocystin 4)
- CAPN9 (calpain 9)
- FERMT2 (FERM domain containing kindlin 2)
- ZNF91 (zinc finger protein 91)
- C5 (complement C5)
- CEP72 (centrosomal protein 72)
- ADH5 (alcohol dehydrogenase 5 (class III), chi polypeptide)
- SLC14A2 (solute carrier family 14 member 2)
- DR1 (down-regulator of transcription 1)
- DTX2 (deltex E3 ubiquitin ligase 2)
- EDA (ectodysplasin A)
- LAPTM5 (lysosomal protein transmembrane 5)
- C2CD5 (C2 calcium dependent domain containing 5)
- KCTD14 (potassium channel tetramerization domain containing 14)
- FRMPD1 (FERM and PDZ domain containing 1)
- CHRNG (cholinergic receptor nicotinic gamma subunit)
- HEMK1 (HemK methyltransferase 1, mitochondrial release factors N(5)-glutamine)
- IL22RA1 (interleukin 22 receptor subunit alpha 1)
- APEX1 (apurinic/apyrimidinic endodeoxyribonuclease 1)
- CDH3 (cadherin 3)
- ADCY2 (adenylate cyclase 2)
- IGFBP1 (insulin like growth factor binding protein 1)
- C1orf35 (chromosome 1 open reading frame 35)
- UBQLN2 (ubiquilin 2)
- CCND1 (cyclin D1)
- ARMH3 (armadillo like helical domain containing 3)
- APEH (acylaminoacyl-peptide hydrolase)
- ARIH1 (ariadne RBR E3 ubiquitin protein ligase 1)
- GUCY1B1 (guanylate cyclase 1 soluble subunit beta 1)
- RASGRP2 (RAS guanyl releasing protein 2)
- ACAA2 (acetyl-CoA acyltransferase 2)
- DMWD (DM1 locus, WD repeat containing)
- C11orf71 (chromosome 11 open reading frame 71)
- FAM149B1 (family with sequence similarity 149 member B1)
- AP3B1 (adaptor related protein complex 3 subunit beta 1)
- DRD2 (dopamine receptor D2)
- SRCAP (Snf2 related CREBBP activator protein)
- TRIM13 (tripartite motif containing 13)
- CENPS (centromere protein S)
- FNDC4 (fibronectin type III domain containing 4)
- ARRB2 (arrestin beta 2)
- CCDC59 (coiled-coil domain containing 59)
- BTF3P11 (basic transcription factor 3 pseudogene 11)
- CETN3 (centrin 3)
- GAR1 (GAR1 ribonucleoprotein)
- CYP51A1 (cytochrome P450 family 51 subfamily A member 1)
- ARHGAP28 (Rho GTPase activating protein 28)
- PIN1P1 (peptidylprolyl cis/trans isomerase, NIMA-interacting 1 pseudogene 1)
- ATXN2L (ataxin 2 like)
- AMDHD2 (amidohydrolase domain containing 2)
- ATP7A (ATPase copper transporting alpha)
- ERG (ETS transcription factor ERG)
- KBTBD11 (kelch repeat and BTB domain containing 11)
- RPS2 (ribosomal protein S2)
- CYP2E1 (cytochrome P450 family 2 subfamily E member 1)
- OGFRL1 (opioid growth factor receptor like 1)
- ABCA4 (ATP binding cassette subfamily A member 4)
- TRPM3 (transient receptor potential cation channel subfamily M member 3)
- PROS1 (protein S)
- SLC5A6 (solute carrier family 5 member 6)
- BCL7A (BAF chromatin remodeling complex subunit BCL7A)
- H4C4 (H4 clustered histone 4)
- NPM1 (nucleophosmin 1)
- EPB41L1 (erythrocyte membrane protein band 4.1 like 1)
- ATP2B1 (ATPase plasma membrane Ca2+ transporting 1)
- GPATCH1 (G-patch domain containing 1)
- PRCP (prolylcarboxypeptidase)
- BAHCC1 (BAH domain and coiled-coil containing 1)
- H1-10 (H1.10 linker histone)
- APBA1 (amyloid beta precursor protein binding family A member 1)
- ARL4C (ARF like GTPase 4C)
- PAX8 (paired box 8)
- ZNF862 (zinc finger protein 862)
- COPZ2 (coat protein complex I subunit zeta 2)
- ALDH7A1 (aldehyde dehydrogenase 7 family member A1)
- PIGF (phosphatidylinositol glycan anchor biosynthesis class F)
- EPOR (erythropoietin receptor)
- ACTG1 (actin gamma 1)
- TCERG1 (transcription elongation regulator 1)
- ASRGL1 (asparaginase and isoaspartyl peptidase 1)
- GPR22 (G protein-coupled receptor 22)
- CPN2 (carboxypeptidase N subunit 2)

Down-regulated or lower (36):
- ACOT7 (acyl-CoA thioesterase 7)
- ADI1 (acireductone dioxygenase 1)
- APOC4 (apolipoprotein C4)
- APOE (apolipoprotein E)
- ARID5B (AT-rich interaction domain 5B)
- ASGR1 (asialoglycoprotein receptor 1)
- B4GALT7 (beta-1,4-galactosyltransferase 7)
- BCAP29 (B cell receptor associated protein 29)
- CALCB (calcitonin related polypeptide beta)
- CCND3 (cyclin D3)
- CDC45 (cell division cycle 45)
- CDK6 (cyclin dependent kinase 6)
- COG7 (component of oligomeric golgi complex 7)
- DCAF8 (DDB1 and CUL4 associated factor 8)
- DGCR6L (DiGeorge syndrome critical region gene 6 like)
- DNAJB1 (DnaJ heat shock protein family (Hsp40) member B1)
- DOCK6 (dedicator of cytokinesis 6)
- DRAM1 (DNA damage regulated autophagy modulator 1)
- EDNRB (endothelin receptor type B)
- EED (embryonic ectoderm development)
- ESR1 (estrogen receptor 1)
- FAM234B (family with sequence similarity 234 member B)
- HMBS (hydroxymethylbilane synthase)
- HNRNPH2 (heterogeneous nuclear ribonucleoprotein H2)
- ITGB5 (integrin subunit beta 5)
- ITIH4 (inter-alpha-trypsin inhibitor heavy chain 4)
- MBNL1 (muscleblind like splicing regulator 1)
- NALF2 (NALCN channel auxiliary factor 2)
- NR2E3 (nuclear receptor subfamily 2 group E member 3)
- OXCT1 (3-oxoacid CoA-transferase 1)
- PRDX6 (peroxiredoxin 6)
- RNPS1 (RNA binding protein with serine rich domain 1)
- SNTB2 (syntrophin beta 2)
- TG (thyroglobulin)
- TIMM9 (translocase of inner mitochondrial membrane 9)
- TUBB6 (tubulin beta 6 class V)
